Zomepirac-11 mg/kg in Saline-Rat-Kidney-5d
Rattus norvegicus, Enrichr library DrugMatrix

Set type: genes differentially expressed in rat or human cells and tissues after a compound
Resource: https://ntp.niehs.nih.gov/drugmatrix/

Up-regulated or higher (313):
Emb, Txndc12, Mtch2, Spats2, Atp6v0b, Psma2, Uqcc2, Ube2e2, Fundc1, Btf3, Cpt1a, Pdcd6ip, Yrdc, Ccl6, Smad5, Acsl4, Ovca2, Snrpb, Zfand6, Tpd52l2, Adi1, Sccpdh, Grhpr, Psmd6, Creld2,
Msrb1, Timm23, Fam174a, Uba2, Golga7, Mrps5, Ctsl, Atp5f1d, Cltrn, Ciao2a, Psma6, Vps25, Gda, Mrpl41, Pnpt1, Glyatl2, Slc31a2, Mrps31, Tmem147, Paxx, Mrpl53, Polr1h, Cp, Pld2, Rab5if,
Jchain, Cyb5a, Mrpl15, Ctla2a, Chmp5, Arf4, Fhl1, Rarres2, Serf2, Ldha, Tarbp2, Mgat3, Arl1, Crb3, RGD1561181, Rps11, C5h1orf174, Eef1e1, Scoc, Unc50, Bri3, Taf11, Cpeb4, Ndufa5, Iah1,
Fcf1, Pnp, G3bp2, Exosc4, Ankrd37, Pbld1, Cdc42, Rnls, Mrpl17, Pole4, Cmbl, Pttg1ip, Gtf2b, Timm10, Hspe1, Ncbp1, S100a16, Mrps33, Mrps24, Psma5, Cdc50a, Yipf1, Acaa2, Polr2g, Calm2,
Selenow, Cib1, Sft2d1, Itm2c, Txn1, Cert1, Ran, Nae1, Tmem223, Hacl1, C1h11orf98, S100a9, Mat2b, Dcn, Slc7a9, Uxt, Amacr, Ppp1ca, Slco1a1, Anxa1, Pold4, Mgst1, Pfdn5, P4hb, Atp5po,
LOC103690178, Mrps23, Skic8, Gamt, Tspan8, Ibsp, Farsb, Rab11a, Rangrf, Macrod1, Ddx27, Vps29, Epcam, Ldhal1, Bola1, Bckdhb, Idi1, Polr2f, Nat8f3, Cdo1, Tmlhe, Atp6v1f, Tmem14c, Ptgds, Sub1,
S100a4, Ubxn6, Ppfia4, G0s2, Rps20, Nap1l4, Trir, Gsta3, Nme1, Crym, Dio1, Jade1, Psmb3, Prom1, 2610318N02Rikl, Rps17, Prdx4, Gnpnat1, Cox14, Atraid, Ces1c, Slc22a12, Psmb10, Tmem252, Cd63,
Apoe, Rps10, Comt, Rpl23, Tmem256, Sod1, Sc5d, Rps19, Ilk, Ciapin1, Mpc1, Slc25a45, Inmt, Churc1, RGD1565157, Trappc5, Rbis, Mrps25, Ltap1, Ubl3, Mrpl16, Sctr, Ctnnal1, Lamtor1, C1qc,
Akr1b1, Cstb, Sirt7, C5h1orf210, Eif2s1, Pnrc2, Nfe2l2, Pck1, Yipf5, Cops9, Mrpl32, Tnc, Bud31, Eif2s2, Hspa8, Usp3, Prdx2, Herpud1, LOC690109, Tnfrsf12a, Snx5, Ssr2, Kifc1, Lage3, Dusp2,
Gemin6, Rhoc, Rpp14, Rheb, Tyrobp, Rbp1, Erlin1, Idh3g, Ndufb8, Bkgd, Higd2a, Gal, Pfdn1, Psme1, Cbr4, Naxd, Itprid2, Tmt1a, B3GNT1, Hikeshi, Hprt1, Ppa1, Txnip, Gpx8, Snw1,
Pop5, Selenof, Col4a1, Gatm, Marchf6, Psmb7, Tprg1l, Calm3, Hnrnpk, Ppp1cc, Rpl39, Sar1b, Fbxl5, Nlrp6, Timm8a1, Ccdc126, Lmcd1, Tmed7, Wfdc2, Nubp1, RT1-Da, Mrps7, Prpsap2, Cox7a2l, Bdh2,
Pecr, LOC494529, Retsat, Bzw1, Ttc1, Irak2, Acp3, Gsta2, Atp5pb, Pabir1, Commd6, Med21, Pgam1, Npc2, Ephx2, Mrpl9, Rnf5, Gprc5c, Pnpla2, Dstn, Zfp746, C18h18orf32, Stradb, C1h11orf58, Slc22a1,
Cope, Emc3, Dnpep, Ndufb11, Fcgrt, Clns1a, Gadd45gip1, Ube2b, Dusp7, Gchfr, Lrg1, Tbca, RGD1564906

Down-regulated or lower (287):
Vegfa, Kmt5a, Pgk1, Ppp1r1a, Cisd3, Wdr83os, Chpt1, Palm2akap2, Akr7a3, Ndufa3, Clta, Add3, Cycs, Rpsa, Pccb, Atp5mc1, Osgin1, Mxd4, Adhfe1, Rpl10a, Rpl6, L3hypdh, Mrfap1, Micos10, Sdhb,
Gstt3, Slc37a4, Atp6ap2, Prodh2, Agxt2, Fuca1, Tsc22d1, Immt, Hk1, Dpp4, Park7, Ctsh, Gstp1, Cfl1, Sptbn1, Xpo7, Pmpca, Abhd17c, Bmal1, Ndrg1, Smpd1, Copz1, Rnpep, Cops6, Rhcg,
Stmn1, Ybx1, Oplah, Nme2, Sostdc1, Nlgn2, Hmga2, Tor1b, Tm9sf1, Rbm10, Aldh6a1, Acss2, Tmem150a, Hnrnpm, Glul, Agrn, Son, Slc22a18, Abhd14b, Atp5f1a, Id2, Cd74, C1qbp, Glod5, Trim35,
Axin1, Ctbp1, Galm, Myh9, Ndufs2, Prxl2b, Bsg, Atp5mc3, Mesd, Tpcn1, Lamp1, Samm50, Fxyd2, Rbbp7, Kmo, Rragd, Pacc1, Igfbp5, Diaph1, Bach1, Tgm2, Dpp7, Prph, Ldhd, Slc16a1,
Sert1, Acadm, Zfp410, Mif, Slc25a3, Wsb2, Ehd1, Fam120a, Nit1, Gc, Cxcl12, Tcea3, Cisd1, Crat, Slc25a30, Tacr1, Rbm8a, Klk1b3, Ezr, Haao, Adsl, Fbxw5, Egf, Hsbp1, Psmd2,
Fbp1, Chchd3, G6pc1, Uqcrh, Plcg1, Atp5mf, C13h1orf115, Rps6, Rraga, Bckdk, Psat1, Kmt5c, Lrpap1, Epb41l5, Cmtr1, Selenop, Ppp2cb, Acat1, Cbs, Ddit4l, Atp1b1, Kdelr1, Fbh1, Galnt11, Hspa5,
Rab11fip5, Hao2, Hsd11b2, Cox7b, Psme4, Dus1l, Tst, Cltc, Coa5, Nudt4, Srsf5, Pts, Ggh, Podxl, Ephx1, Sdcbp, Akr1a1, Bex3, Tatdn2, Selenbp1, Alas2, Cx3cl1, Uap1l1, Cops4, Osbpl9,
Acy1, Napa, Prelid1, Arl2bp, Aadat, Tmed9, Cwc27, Atrnl1, Trim28, Sparc, Vrk3, Etfb, Slc6a8, Mpst, Ninj1, Cxxc5, Ndufb10, Acox1, PTHR1, Tsen34, Espn, Rps15, Marf1, Gclc, Plau,
Dgkg, Rpl10, Plpp3, Eef2, Eif3h, Eif5b-ps1, Umod, Klc1, Sgta, Ehhadh, Ddc, Ldhb, Mtarc2, Slc25a4, Eif4g2, Acyp1, Pnrc1, Ndufb7, Ca2, Camk2n1, Fbln5, Ap2m1, Cyp2e1, Ctdsp1, Ip6k1,
Anpep, Hbs1l, Echdc2, Apcs, Pah, Slc19a1, Mpp1, Fahd2a, Slc4a4, Pyroxd2, Csde1, Fth1, Coprs, Xylb, Nfib, Nop53, Psma4, Sft2d2, Defb1, Slc22a2, Fahd1, Gpr21, Nnt, Sult1c2a, Calb1,
Pgap6, Tgoln2, Akap17a, Zc3h15-ps3, Esd, Os9, Sumo3, Mbd3, Rtl8a, Tff3, Hexa, Ccng1, Hmgn1, Tceal9, Glb1, Nrep, Ak3, Oxa1l, Psph, Eci3, HIST1H4B, Tpt1, Kcna2, Sypl1, Dao,
Pxmp2, Arid2, Tmem134, R3hcc1, Nedd8, Rpl29, Rida, Cdipt, Atp5f1c, Rps8, Slc3a1, Kank1
